Organism: Homo sapiens
Source: Enrichr library LINCS L1000 Chem Pert
Set type: genes differentially expressed after treatment with a drug or compound
Resource: https://clue.io/

Up-regulated or higher (78):
ACTL6B ACTL7A ADCY9 ADH5 ALG12 ALPK1 APOE ARAP2 ASRGL1 ATF5 B3GALT1 BATF BFSP1 C2CD5 CACYBP CBFA2T2 CCNH CD7 CDC14A CDHR1 CEP76 CEP85 COCH COPZ1 CORT
CRADD CRAT CTF1 DBI DCAF11 DHTKD1 DKFZP434A062 DLEC1 DOCK6 DRD1 DSG2 DSP EDA ELK4 ERLIN1 FOXG1 FSHB FTSJ1 GLP2R GPD2 GRB7 H2BC8 HDGFL3 HEG1 IDH2
IGHM IL27RA IL6ST ING1 ITFG2 JUN KRT10 KRT12 LGR5 LMF1 METTL4 MNAT1 MTHFD2 MTMR7 NAXD NMT1 NOC2L NOTCH1 NRIP3 NSUN6 NUBP2 PGM1 PTK2B RHO RPAP1
RRN3 TMEM106C UTP25

Down-regulated or lower (40):
ABHD2 ADCY1 ADRA1A AKR7A3 ALMS1 AOX1 ATXN1 AZI2 BCAT1 CCL18 CD27 CDC42 CDKAL1 CPOX CUL9 DCUN1D4 DHRS9 DUSP7 FPGS HEY1 HMGA2 HNRNPH3 HTR5A ITPR2 KAZN
LARP1 LEPR NRG1 PARP2 PGRMC1 PMVK QTGAL RAB11FIP2 RAP2A SEC61A2 SNTB2 SYK TIPARP TP53BP1 ZSCAN32

Set: CPC019 HA1E 6H-BRD-K23582869-10.0
